Organism: Homo sapiens
Source: CM4AI KOLF21J CRISPRi Gene Perturbation Atlas, Harmonizome

Up-regulated genes (364):
NKAPL, SDCCAG8, STARD9, SCN2A, CADM2, AZGP1, OLFM2, DST, MUC1, S100A4, WNT16, UBAC2, PAWR, EXOC3L1, KAT7, HTR2C, IRX1, LRFN5, FXYD3, COL9A2, AMPD1, NLGN4X, GUCY2F, PTPN14, SIGLEC16,
GATA3, SPP1, FAT3, SLC16A10, CDH9, GDF3, GPR179, COX5A, F2RL3, YY2, CFAP141, FRMPD4, DMRTC1, SORL1, ME3, NPIPB8, TSPAN12, TMEM31, DPPA4, TREX2, VN1R1, LY6K, CEMIP2, SORCS2, EPN3,
ACE2, PLAAT3, SEMA5A, PRR16, LY6G6C, MUC17, ADAT3, SPINK4, BDNF, RBM47, DDX25, AK4, TMEM39A, ORM2, RBP4, SPRY1, CENPB, TRIM46, RUNX1T1, STXBP6, BANP, HLA-DRB1, ZMYM6, RORB, RUMY3,
SERPINB8, GFER, TMSB4X, GNPDA2, FABP1, POLR2J2, SORBS2, NRXN2, SH2D5, DGLUCY, ATXN1, PDE4D, GNG5B, C20orf144, DTX3, SULT1B1, MAJIN, PLB1, MRPL15, TMEM45B, VPS35L, CHST9, SRRM4, GNGT2, ADAMTSL5,
BEX4, TEX53, UGP2, PRDX6, LOC124906892, SORCS3, WDPCP, MROH5, SBSN, CFAP65, TMEM176B, CFAP54, VIPR2, IL17REL, LRRC24, VSNL1, CLXN, TMEM132E, TRPC4, PRSS36, VASH2, LMO2, SPEF1, AJAP1, CFAP184,
ZBBX, SEMA6A, SEMA3E, ZNF582, BTBD17, CBLN3, PARP10, PNO1, CD33, HS6ST3, NR6A1, CCSER1, AMDHD1, CD8A, MAGI2, SRGAP2, ITGAM, C1QL3, SPEF2, IRF1, SERPINE3, MCAM, SIGLEC15, ABHD14B, SLC9C1,
OR4E2, GPR156, STYXL2, CTDSP1, GLB1L3, VAC14, C1QTNF1, RALYL, GRIP1, CD19, ICAM4, DDX41, MOS, PADI1, TOR1AIP1, H1-6, CDKN2A, CLEC4D, EPB42, CACNB4, NEFM, GBP6, PPP2R2B, FMOD, ADGRA1,
KCNK15, GPR61, RPS6KA4, CDK14, FCGBP, HCRTR1, PLAAT2, PITX1, AP3B1, VRK3, OR2A14, C20orf204, CDA, MAP2, ERICH6, C6orf141, ABCB8, NALF1, HS3ST6, TRIM74, ATMIN, LMO3, TBL1XR1, PDLIM1, SYT1,
IRF2BPL, PHOSPHO1, NOSIP, CACNA2D1, MYF5, HESX1, PRELID2, EPHA3, CDH17, NANOG, SLFN12L, SPHKAP, C1orf174, ZNF398, SPRY2, RYR2, GREB1L, DEFB124, DHTKD1, ADCY2, HRH4, CHI3L1, LRRC32, SNTN, ARID5B,
TNIK, ATP4B, C14orf39, C8orf48, JAZF1, GLB1L, SIX6, NACAD, GRM7, PHLDB1, WFDC6, GDNF, GRID2, PPP1R37, ANXA8, FST, MYB, PTPN12, GALNT2, RBFOX1, RPL3L, NEFL, MRE11, C9orf78, TNFSF4,
TMC2, C1orf21, EYA1, SHISA3, KCNE5, LRRC4C, RBPJ, RAD51AP2, APOBEC1, PPP2R1A, CLEC5A, HLA-DPA1, ALX4, RTN3, GLRA3, TMPRSS11D, SYNPO2, GPR142, SEPTIN8, RAMP3, DOK2, RTL5, ADGRG1, LOXL4, THSD4,
SLC35D3, LMX1A, RNASE1, CDK6, SERPINA6, LHX8, NLGN1, PCDH7, MAGEB3, LMOD3, SOX3, IFNE, FREM3, SPIN1, RAB7B, DPYSL3, RAG2, RUFY4, CNTNAP5, LOC124904542, NR2F1, DNMT3B, SOX5, PCID2, DACT1,
CAMKMT, MUC22, C1QTNF9B, SMLR1, PHC1, CDH10, PIP4K2A, HS3ST5, MPLKIP, ABCC5, PRR35, RAB2A, PTPRQ, DEFB108B, GRB10, CNR2, GRAP2, CT55, GTSF1, ACOT13, ZC3H12B, MECOM, KANK4, BACH1, TEX13C,
CEACAM20, ADGRV1, WNT2B, TRHDE, GJB5, ALOXE3, ZIC4, SLC9C2, ZFYVE26, CCIN, GPR50, ITGAL, LIPA, S100A2, RGS20, ORC4, TLL2, EZH1, C9orf43, LHCGR, PC, BDKRB1, FEZF2, HGFAC, LTBP3,
CFAP157, RB1, PDK1, CNTN1, TC2N, NLRC5, TMIGD3, PTCRA, CBL, CEP162, NMRK1, IFT80, ARL6IP6, HLA-DQB1

Silenced gene: SMARCC1
